# ONECUT2 KO MOUSE GSE57918 CREEDSID GENE 2797 DOWN

Organism: Mus musculus (genes given as human orthologs)
Source: ChEA3 benchmark signatures
Content: genes that go down after a single transcription factor is knocked out, knocked down or overexpressed (GEO study)

Genes (326):
ARF1, TTC3, ISCU, PABPC1, NAP1L5, VTI1B, RPL7A, RPL4, HSD17B12, NAA20, H1-2, RGR, NR1I4, PSMD8, GLUD1, LDHB, PRKCA, STMN3, NXNL1, RAB6A, AAMP, EEF1E1, ACTR3, ZRANB2, RDH12,
YBX3, ATP11B, ATP6V0B, MRFAP1, BICDL1, RBP1, CHST1, POMP, CABP5, OSBP2, DNM1, CDR2, IGIP, RMDN3, MAGEE1, SEPTIN7, SLC38A1, RACK1, EI24, STMN2, PABPN1, RPS15, TCEAL9, SEBOX, CACNA2D3,
NPTN, SERINC1, CABP4, RPGRIP1, KCNB1, DHX15, CALB1, PCMTD2, NECAP1, SPHKAP, CBX4, YWHAQ, BEX2, TUBB4A, VSX2, MAP1B, CHSY1, AGPAT3, SLC12A5, PSMB7, FTH1, GAD1, CHCHD2, ISCA2, PSAP,
UBC, EID1, YWHAG, SLC24A1, MEF2C, EEF1A2, HNRNPH1, ZBTB18, CYC1, PAIP2, SPARCL1, RRH, BNIP3, PTTG1, PTGDS, BCCIP, HSP90AB1, LIN7A, PDE6A, GKAP1, RNF11, CNGB1, PCNP, TAC1, MALAT1,
BEX3, RGS9BP, CALR, PPIA, CPLX3, APPL2, SELENOK, ALPL, CIRBP, RPA1, SGK1, NEFH, PPP1CA, PIP4P1, RTN4, RAB3A, LRIT1, GPRASP1, PSMD6, GABARAPL2, RTN3, AP4S1, CSDE1, ITM2C, PGK1,
XIAP, RPL6, TFAP2B, FAIM, CSTF2T, RHO, ACADVL, TRRAP, SPOP, RAD21, DIRAS2, AGGF1, YWHAH, TULP1, ARL6IP5, TMEM50B, DUSP4, CELF4, NR2E3, CMAS, ATP5MC3, GNAT1, GABRR1, SCOC, RNF181,
RS1, KCNJ14, PDCD4, CCDC142, GABRR2, SAG, PANK4, RPL8, PLCXD2, STK25, TMEM170B, UFC1, NXNL2, PCBP3, GNB5, PDHB, GPM6A, GOLGA7, APLP2, PPA1, PSMC3, ICMT, UCKL1, GSTP1, PCP4,
TLCD3B, CCDC24, NDRG4, PDE6B, HSP90B1, BSG, REXO2, TUBA1B, RHEB, AP3S1, SLC25A33, XIST, EIF1B, GLUL, TKT, COX7A2L, PTGES3, RABAC1, TLCD5, VDAC2, NARS1, EML3, CANX, TRNP1, UNC13B,
DNER, GNG3, PFN2, RPE65, HNRNPC, TTR, ERH, ANK1, PINK1, MACROH2A1, REEP6, PSMA4, NDRG3, PPP1CC, RPL5, GUCA1B, VPS28, RPL12, VPS35, TNFAIP3, PKM, FAM168B, RLBP1, TSPYL4, RTN1,
SLC16A6, CDC34, AIPL1, EIF4A1, ROM1, RPL11, QDPR, MAGED1, SGTB, KIFAP3, CALM1, SLC25A4, ACTG1, IER3, NRL, CCDC90B, SEPTIN5, MGARP, TPT1, CFAP36, SLC24A3, EEF2, SUMO2, DPYSL2, PDE6G,
H3-3B, HIGD2A, RPLP0, ANP32A, SWI5, PCBD1, GHITM, CNGA1, STK35, CKB, KCNA5, RPL7, SLC4A7, SNURF, RAB1A, PCP2, MIEN1, GPX4, COPS8, PEBP1, GRK1, FAM169A, CALB2, ENO2, EBPL,
BHLHE22, AURKAIP1, SRSF5, B3GALNT1, UNC119, RORB, RBM7, PDCL, DKK3, RIMKLA, PSMA7, SCG2, IP6K2, GSTM5, SLC6A6, SEPTIN4, UBE2D3, GLYR1, LRP11, SAMD11, ATP6V1A, CHTOP, ISL1, ATP6V1C1, DDX3X,
CLPTM1L, DDX17, SMARCA4, CADM1, DUSP1, RPS5, RABGEF1, MPP4, HIPK3, GUCA1A, ATP1B1, KPNA2, CDKN1B, NKIRAS1, MYL6, EIF4A2, ARL3, NEFM, GNAS, H2AZ1, PDC, MPC1, DCTN3, UBE2E1, CADPS,
RAB5C
